# Top Microglia-Expressed Genes In Humans And Mice PMID29892006

Organism: Mus musculus
Source: Enrichr library HDSigDB Mouse 2021
Set type: gene signatures collected for Huntington's disease research
Resource: https://www.hdinhd.org/

Genes (961):
Lipa, Arpp19, Naa15, Ddx5, Rpl38, Atp6v1b2, Csnk1a1, Nsd1, Huwe1, Ube2h, Apbb1ip, Ubap2l, Plaur, Bach1, Pfpl, Gatm, Eif5, Rpl23, Rpl21, Med14, Ptgs1, Celf2, Nfia, Srgn, Rpl13a,
Lgmn, Ctsh, Lpcat2, Zmym5, Cd84, Rheb, Egr2, Resf1, Clu, Srp72, Clint1, Nfat5, Plin2, Cd81, Ly86, Ptprc, Atrx, Ipo5, Ckb, Arl4c, Ergic3, Spred1, Tmbim6, Prkab1, Ubxn4,
Itgav, Ywhag, Tacc1, Rpl31, Rhob, Arl6ip5, Ubr4, Ogfrl1, Selenop, Cd300c, Cyba, Rplp1rt, Ptma, Ctsd, Zbtb38, Dock2, Ice1, Sec31a, Itgb1, Pik3ap1, Pds5a, Cct8, Tmed7, Cul3, Slc2a5,
Tm9sf3, Maf, Man2b1, Trib1, Rpl35a, Tox4, Atp2c1, Tut7, Ankrd17, Hsp90b1, mt-Nd5, Psap, Ltc4s, Creg1, Gns, Zfp36l2, Hspa8, Ugcg, Csf1r, Npc2, Map1b, Aif1, Marchf6, Nfe2l2, Ctss,
Gpx1, Arid2, Mgat4a, Ppp2ca, Wapl, Gnaq, Zfp36l1, Ghitm, Bin2, Fchsd2, Mbp, Foxo3, Rfc1, Sfpq, Vps35, Ncoa3, Tor1aip1, Tfrc, Elf1, Ldhb, Nabp1, Abca9, Smad3, Rpl19, Kcnq1ot1,
Rnf19b, Crebbp, Slc15a4, Ccl3, Igsf6, Nxf1, Sub1, Mylip, mt-Co1, Bcap31, Cox4i1, Pan3, Ssbp2, Gtf3c2, Ccrl2, Nfkb1, Hif1a, Gpbp1, Pcbp2, Themis2, Ppp1cb, Tnks2, Srsf6, Aldoa, Chd4,
Eef1a1, Washc4, Tlr7, Elmo1, Eif4a1, Swap70, Tuba1a, mt-Nd6, Mtss1, Rps24, Prpf4b, Bmpr2, Ywhaq, Cd9, Sema4d, Arf3, Xist, Dip2b, Ap3d1, Rps3, Gna13, Rps27a, Tnfaip3, Fcer1g, Nuak1,
Atp6v1f, Atp13a3, Tmx1, Dock4, Fnbp4, Sh3bgrl, Rps4x, Mapre1, Kmt2e, Rasgef1b, Dab2, Ccl2, Dst, Rpl4, Syk, Slc25a3, Rgs10, Chd2, Evi2a, Tpp2, Cdk6, P2ry12, Ssh2, Zfc3h1, Bmp2k,
Eif5b, Cap1, Tet2, Wdr1, Ifngr1, Rtf2, Pabpc1, Fnip1, Stk17b, Sparc, Prkcd, Ypel5, Itm2b, Il6st, Psmd8, Myo5a, Tpm3, Sla, Tug1, Fosb, Susd6, Cybb, Actb, Vav1, Rgs1,
Cd53, Irak2, Hdlbp, App, F13a1, Zc3hav1, Bptf, Wdr26, Dnajc7, Tnpo1, Rap1b, Mafb, Ctsb, Csde1, Dnajc10, Egr3, Lrpap1, Cd63, Tlr4, Sel1l, Lamp2, Mtus1, Rps18, Atp6v0b, Il1b,
Creb1, Dbi, Tbxas1, Nfkbid, Asah1, Zdhhc20, Ptafr, Mef2a, U2surp, Anxa5, Cx3cr1, Ube2j1, Rpl18, Cpsf6, Glud1, Oga, Pald1, Inpp5d, Snx5, Tmem63a, Frmd4b, Ccni, Dnajc5, Cmtm6, Rnase4,
Laptm5, Glul, Srsf2, Ighm, Rack1, Sh3bgrl3, Plau, Nlrp3, Rab31, Ctnnb1, Havcr2, Map4, Acox3, Hspe1-rs1, Tmed10, Med13l, Septin2, Birc6, Mat2a, Sipa1l2, Jak1, Btg1, mt-Nd4, Ktn1, Pnpla7,
Napa, Soat1, Arhgap12, Ubc, Clic1, Kif1b, Ccnt2, Dock10, Tgfbr1, Itgb2l, Calu, Ube2d3, Rps5, Coro1c, Lyn, Cd83, Ddx17, C1qa, Rpl13, Cd74, Entpd1, Rpsa, Phf20, Fam120a, Yme1l1,
Lrp1, Arglu1, Slc12a6, Rps11, Rps16, Cox6b1, Tsc22d2, Arpc2, Prkar1a, Rock1, Sgk1, Med12l, Pdia3, Sting1, Timp2, Mfsd1, Camk2d, Rtn4, Skp1, Pfdn5, Sbno1, Pmp22, Marchf7, Slc25a37, M6pr,
Cd14, Scamp2, Stab1, Dnajb1, Smarca2, Pbrm1, Gabarapl2, Ogdh, Eif3e, B2m, Picalm, Sgpl1, Rps27, Hnrnpdl, Ywhab, Pdia6, Hspa5, Nudt3, Abi2, Chsy1, Fus, Efcab14, Rpl7a, Rrbp1, Calm2,
Susd3, Ptpre, Ccr2, Snx29, Hnrnpk, Jmjd1c, Ankrd44, Zc3h7a, Ets2, Dnaja1, Cpeb4, Cd164, Dusp1, Tgfbr2, Rbbp6, Lgals9, Golgb1, Znfx1, Map2k1, Stt3b, Fermt3, Gtf2i, Atf7ip, Fcgrt, Xrn2,
Nr3c1, Serpine1, Efhd2, Hk2, Nmt1, Rhoa, Rel, Vamp3, Atp6v1g1, Dync1h1, Sec62, Nktr, Ikzf1, Rbm39, Samd8, Nucleolin, Eif4g2, Dennd4a, Mertk, Npc1, Ncor1, Hpgds, Rps12, Kmt2c, Pip4k2a,
Cln8, Cab39, Sdcbp, mt-Cytb, Eef2, Skap2, Rps9, Gpr183, Atp2b1, Son, Pik3r1, Eif3h, Slc1a3, Akap9, Morc3, Tra2b, Rabggtb, Rpl8, Thoc2l, Npl, Calm1, Edem1, Ppp1r15a, Psmb2, Plekhb2,
Itgb5, Wnk1, Marcks, Etv3, Arl8b, Adam10, Cspp1, Rpl15, Tmem50a, Tspan14, Il1a, Srsf10, Rpl22, Ywhae, Gls, Irf8, Pik3cg, mt-Nd1, Cttnbp2nl, Nisch, Frmd4a, Prpf8, Scarb2, Actg1, Naca,
Sf3b2, Mapk1ip1l, Sirt2, C5ar1, Septin7, Btf3, Metap2, Lpp, Kif5b, Mdm4, Itch, Hnrnpa2b1, Herpud1, Canx, Ptp4a2, Saraf, Rpl34, Slc7a8, Cltc, Plxdc2, Arid4a, Fndc3a, Unc93b1, Basp1, Fmnl3,
Actr2, Ubb, Xrn1, Mtdh, Atp6ap1, St3gal6, Map2k3, Scpep1, Gabarap, Arhgap25, Arhgap5, Spata13, Gm2a, Cnbp, Chd9, Tln1, P2ry13, Cndp2, Gnai2, Rps25, Tgoln2, Peli1, Psen1, Mbnl1, Trim2,
Slc23a2, Ddx3x, Spcs3, Nono, Tjp1, Cflar, Prdx1, Lpar6, Actr3, Pnisr, Hnrnpu, Hcls1, Atp5pb, Csf1, Tbk1, Ddx3y, Ssr1, Etnk1, Wsb1, Bhlhe41, Selenok, Tmem119, Malat1, Sf3b1, Tnfrsf1b,
Cst3, Maml2, Arhgap30, Trem2, Ldha, Rassf2, Ccr1, Rpl14, Rbm5, Klf6, Zfr, Rsl1d1, Ogt, Cd180, Lamp1, Msn, Myl12b, Rac1, Tax1bp1, Skil, Zfand5, Tmsb4x, Myh9, Vdac2, N4bp2l2,
Zfp36, Itpr2, Cops4, Rab8b, Sall1, Clk1, Arl6ip1, Eif1, Rgs2, Rps15a, Slc25a5, Sat1, Herc1, Prrc2c, Rpl37a, Tyrobp, Ssb, Ptbp3, Wasf2, Itgam, Samsn1, Phip, Trip12, Dock8, Serinc3,
Abi1, Sh2b3, Dennd5a, Set, Cyrib, Ssr3, Tspan7, Rpl27a, Mkln1, Laptm4a, Tuba1b, Ccdc88a, Dyrk1a, Mdm2, Mafg, Ctsc, Klf10, Cnp, Tnfrsf21, Fgd4, Hbegf, Tpt1, Arpc5, Rpl12, Pmepa1,
Neat1, Rap1gds1, Gnb1, Ptpn6, Rtn3, Pum1, Nr4a2, Acsl3, Zmiz1, Numa1, Bzw1, Itga6, Lpin2, Ccnl1, Eif4b, Ppt1, Tgif1, Rnf13, Taldo1, Sp3, Rps20, Fos, Calr, Il10ra, Kpna4,
Mapre2, Ifrd1, Alox5ap, Capza2, C1qc, Ensa, Acly, Pja2, Cdc42, Adamts1, Usp34, Atp6v1a, Ppp1r12a, Rpl5, Cep170, Srsf11, Atp1b3, Leprot, Rpl32, Stx7, Cep350, Pde4b, Rap1a, Tmem273, Glmp,
Ptpra, Hexb, Ncstn, Blnk, Gsk3b, Pcf11, Lcp1, Fbxw11, Srek1, Mycbp2, Rbm26, Eif4a2, Cdc42se1, Pafah1b1, Erbin, Copa, Sltm, Prex1, Flt1, Lmo2, Irf2bp2, Rps14, Pld4, Atp6v1c1, Txnip,
Magt1, Gdi2, Luc7l3, Ctsz, Cyfip1, Cfhr4, Pten, Olfml3, Rbm3, Clasp2, Hnrnpc, Tcf12, Rps13, mt-Nd2, Vmp1, Cct2, Srsf5, Adrb2, Mcl1, Dhrs3, Maged1, Klf3, Baz1b, Sirpa, P2rx7,
Map1lc3b, Numb, Sf1, Sec14l1, Pum2, Ms4a7, Atf4, Serbp1, Bclaf1, Spag9, Hnrnpa1, Ywhah, Mapk1, Arrdc3, Slc38a2, Ppig, Aplp2, Rbm47, Mdh1, Tcf4, Etf1, Nras, Tsc22d3, Dpysl2, Rpl7,
Hsp90ab1, Sft2d2, Rasgrp3, Nfkbiz, Ddx6, Prnp, Arpc3, Ier5, Rplp0, Id2, Pag1, Ctsl, Nckap1l, Tpi1, Nrros, Smc1a, Med13, Abl2, Nufip2, Zfhx3, Egr1, Chd1, Eif4g3, Morf4l1, Nav3,
Casd1, Gapdhrt2, Rdx, Clstn1, Cd68, Cd86, Acsl4, Dazap2, Ier3, Hexa, H2az1, Nfkbia, Otud1, Slco2b1, C1qb, Btg2, Zeb2, Rin2, Map4k4, Srrm1, Nemf, Ncf1, Arid1a, Chd7, Fkbp5,
Srp14, C3ar1, Tlr2, Sort1, Srrm2, Macf1, Larp4b, Fcgr2b, Hnrnpr, Prpf38b, Abca1, Nrip1, Rpn2, Mob1a, Rhog, Acp2, Ivns1abp, Hectd1, Kctd12, Ucp2, Caprin1, Rpl30, Gnai3, Pdgfb, P4ha1,
Runx1, Srsf7, Rps19, Eef1b2, Tm9sf2, Rpl10-ps3, Rbm6, Eif3a, Ewsr1, Rpl27, Rbm25, Akr1a1, Dnmt3a, Cers2, Rac2, Ubl3, Ppp3ca, Vcp, Fth1, Spcs1, Brd2, Lcp2, Selenof, Rpl11, Otulinl,
Mgat5, Golm1, Jun, Tanc2, Rab14, Mrfap1, Hmgb1, Azin1, Rps8, Ash1l, Cd47, Capzb, Nsd3, Slc11a2, Gapvd1, Foxn3, Kpnb1, Tmem176b, Tpp1, Pde3b, Mef2c, Vapa, Rplp2-ps1, Gna12, Taok1,
Hsp90aa1, Akap13, Rps6, Myl6, Cdkn1a, Ccdc50, Brwd1, Rbbp4, Serpine2, Brk1, Gpcpd1, Senp6, Psmb6, Tial1, Dusp6, Lims1, Ube4a, Arf4, St13, Rhoq, Tmed5, Pomp, Eif3m, Grn, Rpl10a,
Selplg, Mknk1, Smap2, Ppia, Tln2, Cxcl16, Hnrnph1, Lair1, Ttc3, Ly6e, Ccnt1, B4galt1, Rpl3, Ran, Ctsa, Spp1, Prpf40a, Wdfy3, Sdhb, Tapbp, Ap1b1, Npm1, Lhfpl2, Pnp, Smg1,
Serinc1, Ccl4, Clip1, Rock2, Mrc1, Rps7, Oxct1, Tcn2, Tmcc3, Plek, Ywhaz, Pnrc1, Rpl9, Adam17, Rasa1, Litaf, Rpl18a, Slc3a2, Tab2, Hspa9, Cd300a, Arhgdib, Uqcrc2, Tmem59, Rhoh,
Pttg1ip, Rpl37rt, Gpr34, Sh3glb1, Calm3, Tcirg1, Rpl6, Srsf3, Atf3, Kras, Osbpl11

Study: PMID:29892006
